Organism: Homo sapiens
Source: Enrichr library LINCS L1000 Chem Pert
Set type: genes differentially expressed after treatment with a drug or compound
Resource: https://clue.io/

Up-regulated or higher (86):
- ACSL1 (acyl-CoA synthetase long chain family member 1)
- ADAM10 (ADAM metallopeptidase domain 10)
- ADH1B (alcohol dehydrogenase 1B (class I), beta polypeptide)
- ANGPTL2 (angiopoietin like 2)
- ANK3 (ankyrin 3)
- ANKRD10 (ankyrin repeat domain 10)
- BLNK (B cell linker)
- BNIP3L (BCL2 interacting protein 3 like)
- BST2 (bone marrow stromal cell antigen 2)
- C3 (complement C3)
- CBLB (Cbl proto-oncogene B)
- CBR3 (carbonyl reductase 3)
- CCNG2 (cyclin G2)
- CDK14 (cyclin dependent kinase 14)
- CDKN1B (cyclin dependent kinase inhibitor 1B)
- CHI3L1 (chitinase 3 like 1)
- CLEC2B (C-type lectin domain family 2 member B)
- CPD (carboxypeptidase D)
- CXCR4 (C-X-C motif chemokine receptor 4)
- CYP4B1 (cytochrome P450 family 4 subfamily B member 1)
- DEPP1 (DEPP autophagy regulator 1)
- DHRS3 (dehydrogenase/reductase 3)
- DUSP1 (dual specificity phosphatase 1)
- EFEMP1 (EGF-like fibulin extracellular matrix protein 1)
- EGFR (epidermal growth factor receptor)
- EPS8 (EGFR pathway substrate 8, signaling adaptor)
- FABP4 (fatty acid binding protein 4)
- FAM13A (family with sequence similarity 13 member A)
- GADD45B (growth arrest and DNA damage inducible beta)
- GATA3 (GATA binding protein 3)
- GBP2 (guanylate binding protein 2)
- GLUL (glutamate-ammonia ligase)
- GPX4 (glutathione peroxidase 4)
- GRN (granulin precursor)
- H1-2 (H1.2 linker histone, cluster member)
- H2AC6 (H2A clustered histone 6)
- H2BC12 (H2B clustered histone 12)
- H2BC12L (H2B clustered histone 12 like)
- H2BC5 (H2B clustered histone 5)
- HBP1 (HMG-box transcription factor 1)
- HP (haptoglobin)
- ID2 (inhibitor of DNA binding 2)
- IFI44L (interferon induced protein 44 like)
- IRS2 (insulin receptor substrate 2)
- JUP (junction plakoglobin)
- KHDC4 (KH domain containing 4, pre-mRNA splicing factor)
- KIF14 (kinesin family member 14)
- KLF9 (KLF transcription factor 9)
- LOX (lysyl oxidase)
- LPL (lipoprotein lipase)
- MARCHF2 (membrane associated ring-CH-type finger 2)
- MDFIC (MyoD family inhibitor domain containing)
- N4BP2L2 (NEDD4 binding protein 2 like 2)
- NEAT1 (nuclear paraspeckle assembly transcript 1)
- NR3C1 (nuclear receptor subfamily 3 group C member 1)
- NUPR1 (nuclear protein 1, transcriptional regulator)
- P4HTM (prolyl 4-hydroxylase, transmembrane)
- PAPSS2 (3'-phosphoadenosine 5'-phosphosulfate synthase 2)
- PLBD1 (phospholipase B domain containing 1)
- PLXNB2 (plexin B2)
- PPARG (peroxisome proliferator activated receptor gamma)
- PPL (periplakin)
- PTK2 (protein tyrosine kinase 2)
- RABGAP1L (RAB GTPase activating protein 1 like)
- RGS1 (regulator of G protein signaling 1)
- RGS2 (regulator of G protein signaling 2)
- RSRP1 (arginine and serine rich protein 1)
- SCPEP1 (serine carboxypeptidase 1)
- SEMA3C (semaphorin 3C)
- SEPTIN10 (septin 10)
- SESN1 (sestrin 1)
- SLC35E2B (solute carrier family 35 member E2B)
- SLC35F2 (solute carrier family 35 member F2)
- SOX4 (SRY-box transcription factor 4)
- SYNE2 (spectrin repeat containing nuclear envelope protein 2)
- TCTA (T cell leukemia translocation altered)
- TFPI (tissue factor pathway inhibitor)
- TJP2 (tight junction protein 2)
- TMEM140 (transmembrane protein 140)
- TMT1A (thiol methyltransferase 1A)
- TSC22D3 (TSC22 domain family member 3)
- TXNIP (thioredoxin interacting protein)
- VAV3 (vav guanine nucleotide exchange factor 3)
- XIST (X inactive specific transcript)
- ZBTB16 (zinc finger and BTB domain containing 16)
- ZIC1 (Zic family zinc finger 1)

Down-regulated or lower (103):
- IL1B (interleukin 1 beta)
- PI3 (peptidase inhibitor 3)
- NUDT11 (nudix hydrolase 11)
- EHD1 (EH domain containing 1)
- IER2 (immediate early response 2)
- ESF1 (ESF1 nucleolar pre-rRNA processing protein)
- CEACAM5 (CEA cell adhesion molecule 5)
- RRP15 (ribosomal RNA processing 15 homolog)
- TSPYL5 (TSPY like 5)
- SPRR2B (small proline rich protein 2B)
- CCND1 (cyclin D1)
- TBP (TATA-box binding protein)
- CEACAM6 (CEA cell adhesion molecule 6)
- SMURF2 (SMAD specific E3 ubiquitin protein ligase 2)
- ADRB2 (adrenoceptor beta 2)
- PHLDA1 (pleckstrin homology like domain family A member 1)
- NTRK2 (neurotrophic receptor tyrosine kinase 2)
- NDN (necdin, MAGE family member)
- KRT6A (keratin 6A)
- PRSS3 (serine protease 3)
- SOX9 (SRY-box transcription factor 9)
- SPRR3 (small proline rich protein 3)
- COG2 (component of oligomeric golgi complex 2)
- ADAMTS1 (ADAM metallopeptidase with thrombospondin type 1 motif 1)
- HBEGF (heparin binding EGF like growth factor)
- PNP (purine nucleoside phosphorylase)
- DUSP14 (dual specificity phosphatase 14)
- F3 (coagulation factor III, tissue factor)
- PLAU (plasminogen activator, urokinase)
- BHLHE40 (basic helix-loop-helix family member e40)
- SPRR1A (small proline rich protein 1A)
- PITX1 (paired like homeodomain 1)
- SLC20A1 (solute carrier family 20 member 1)
- NDUFAF4 (NADH:ubiquinone oxidoreductase complex assembly factor 4)
- SDC4 (syndecan 4)
- HMGCS1 (3-hydroxy-3-methylglutaryl-CoA synthase 1)
- GSTA1 (glutathione S-transferase alpha 1)
- EIF2S1 (eukaryotic translation initiation factor 2 subunit alpha)
- EGR1 (early growth response 1)
- FHL2 (four and a half LIM domains 2)
- HMGA2 (high mobility group AT-hook 2)
- SERTAD2 (SERTA domain containing 2)
- TUBB2A (tubulin beta 2A class IIa)
- BAG2 (BAG cochaperone 2)
- CDC25A (cell division cycle 25A)
- SPRY4 (sprouty RTK signaling antagonist 4)
- TRIB2 (tribbles pseudokinase 2)
- CEBPZ (CCAAT enhancer binding protein zeta)
- KLF10 (KLF transcription factor 10)
- EFHD2 (EF-hand domain family member D2)
- NXT1 (nuclear transport factor 2 like export factor 1)
- LCN2 (lipocalin 2)
- EGR3 (early growth response 3)
- PNO1 (partner of NOB1 homolog)
- TSLIG3A (tRNA splicing ligase complex subunit 3A)
- REG1A (regenerating family member 1 alpha)
- SERPINB2 (serpin family B member 2)
- DUSP6 (dual specificity phosphatase 6)
- GTPBP4 (GTP binding protein 4)
- PPRC1 (PPARG related coactivator 1)
- ODC1 (ornithine decarboxylase 1)
- POPDC3 (popeye domain cAMP effector 3)
- YRDC (yrdC N6-threonylcarbamoyltransferase domain containing)
- IER3 (immediate early response 3)
- CCN1 (cellular communication network factor 1)
- TLR4 (toll like receptor 4)
- RRS1 (regulator of ribosome synthesis 1)
- MAT2A (methionine adenosyltransferase 2A)
- SRSF7 (serine and arginine rich splicing factor 7)
- MSMO1 (methylsterol monooxygenase 1)
- FST (follistatin)
- DDC (dopa decarboxylase)
- PPIF (peptidylprolyl isomerase F)
- TFF3 (trefoil factor 3)
- NR4A3 (nuclear receptor subfamily 4 group A member 3)
- PHLDA2 (pleckstrin homology like domain family A member 2)
- REG3A (regenerating family member 3 alpha)
- HOXA10 (homeobox A10)
- CXCL1 (C-X-C motif chemokine ligand 1)
- PTHLH (parathyroid hormone like hormone)
- KRT6B (keratin 6B)
- ALDH1A1 (aldehyde dehydrogenase 1 family member A1)
- EREG (epiregulin)
- AQP3 (aquaporin 3 (Gill blood group))
- FGFBP1 (fibroblast growth factor binding protein 1)
- MAP2K3 (mitogen-activated protein kinase kinase 3)
- NKX3-1 (NK3 homeobox 1)
- TUBB6 (tubulin beta 6 class V)
- FOSL1 (FOS like 1, AP-1 transcription factor subunit)
- OAT (ornithine aminotransferase)
- NOP16 (NOP16 nucleolar protein)
- MYC (MYC proto-oncogene, bHLH transcription factor)
- DUSP4 (dual specificity phosphatase 4)
- LBR (lamin B receptor)
- AKAP12 (A-kinase anchoring protein 12)
- SFN (stratifin)
- NOP56 (NOP56 ribonucleoprotein)
- GLIPR1 (GLI pathogenesis related 1)
- LPXN (leupaxin)
- MSMB (microseminoprotein beta)
- CTSC (cathepsin C)
- EPHA2 (EPH receptor A2)
- DNTTIP2 (deoxynucleotidyltransferase terminal interacting protein 2)

Set: LJP005 MCF10A 3H-GSK-1059615-3.33
